Organism: Homo sapiens
Source: Enrichr library L1000 Kinase and GPCR Perturbations
Set type: genes differentially expressed after knockdown, knockout, mutation or overexpression of the named gene
Resource: https://clue.io/

Up-regulated or higher (300):
ABCA2, ABCC10, ABCC9, ABCF1, ABR, ACSBG2, ADAM3A, ADRB1, AKAP3, ALCAM, ALDH1L1, ALOX12, ANKFY1, ANKRD40, APC2, ARAP1, ARL14, BCL2, BEGAIN, BICDL1, C1orf105, C1orf50, CA8, CABP5, CACNG5,
CAPN11, CBARP, CCHCR1, CCL27, CD44, CD63, CDADC1, CDK10, CDKL1, CDKN2A, CEP131, CEP250, CFAP44, CHRNA2, CHRNB4, CLBA1, CLEC16A, CLEC4E, COL4A3, COX10, CPLANE2, CTAGE1, CTC1, CTIF, CUL7,
CYLC1, CYLC2, CYTL1, DDX52, DESI2, DGKG, DHDDS, DIAPH3, DMP1, DNAAF8, DOC2A, DOCK5, DOCK6, DVL3, DYNC1LI2, EBI3, EIF2B5, ENTPD2, EPHA3, ERC1, ERCC1, FAM120A, FAM162A, FAM204A, FBLN2,
FBXO4, FBXO46, FGF7, FJX1, FLJ21369, FNDC11, FRK, GABRB2, GALNT1, GALR2, GGTLC2, GIT2, GJB3, GJC2, GLP2R, GM2A, GNG12, GOLGA6A, GON4L, GP6, GRIA4, GRIN2C, GRM6, H1-3, H2AC13,
H2AC17, H2BC11, H3C1, H3C6, HCLS1, HCN2, HEMK1, HEYL, HIVEP3, HLA-DOB, HLCS, HNRNPR, HOMER2, HPCAL1, HSP90AA1, HTN1, IFFO1, IFIT3, IGHG1, IL12B, IL19, IL5, INTS11, IQSEC3, ITPR1,
KCNA10, KCNJ6, KCNQ3, KCNV2, KHNYN, KIR3DX1, KLF5, KLHL4, KLRC4, KMT2D, KPLCE, KRTAP5-8, KSR1, LAS1L, LCOR, LINC00472, LMO1, LOC440792, LPCAT3, LRP5, LUZP1, LY6E, MAMLD1, MAP3K7, MAPK8IP3,
MLLT10, MOAP1, MPI, MRTFA, MT3, MTMR12, NACA4P, NDST1, NDUFB7, NENF, NEUROG3, NFATC3, NOP53, NPC1L1, NPY4R, NR6A1, NTAQ1, NUDT9, NUP133, OAS1, OR7A17, OR7C1, OR7E24, P2RY2, PAFAH1B1,
PARD6B, PDE6G, PDPK1, PFKFB1, PFKFB4, PHLDB1, PI4KB, PLCH1, PLEKHA2, POLI, POLR3B, POM121L2, POPDC2, POU3F2, PPIP5K1, PPP4C, PRO2012, PRPS1L1, PRR14L, PRUNE1, PTGDR, PTPRJ, QSOX1, RAB40A, RABL6,
RAPSN, REV1, RGS12, RGSL1, RIPOR1, RNASEH1, RNF32, RPA4, RPL13, RPL18, RPL19, RPL24, RPL6, RPL7A, RPL9, RPLP0, RPS19, RPS23, RPS3, RTEL1, RUNX2, SAA3P, SART3, SCAF11, SCAMP1,
SEPHS2, SFT2D2, SGK2, SGTA, SH3TC2, SIRT6, SLC12A4, SLC22A2, SLC25A30, SLC25A5, SLC26A1, SLC7A10, SLCO1A2, SMG6, SMIM2, SNAI1, SNRNP200, SPI1, SPTLC3, SRRM2, STRN, STX10, SZT2, TAS2R14, TBR1,
TDRD1, TEX12, TF, TFAP4, THOC1, TMEM186, TMEM63A, TMPRSS15, TNFSF10, TNIP2, TOP3A, TPD52L1, TRADD, TRAF3IP2, TRAPPC6A, TRPC2, TSBP1, TSPAN9, TTPA, TUBB7P, TVP23B, TXLNG, UBA1, UBE2D4, UBQLN3,
ULK4, UNC5C, URB2, USP29, VPS53, VPS8, WASHC4, XCR1, XIAP, YIF1B, YIPF6, ZC3H15, ZIC4, ZMAT5, ZNF224, ZNF234, ZNF254, ZNF324B, ZNF355P, ZNF484, ZNF675, ZNF835, ZNRD2, ZRSR2, ZZZ3

Down-regulated or lower (300):
MCF2, TCEAL4, CSPG5, ST8SIA3, STK3, KCNQ4, DPH5, STMN1, BLOC1S1, TSSK1B, OGFR, GYS2, MCM3AP, NR2C1, IRAK3, GNAS, BNIP2, RCE1, NFATC1, PRPF8, CORT, MXRA5, BCL10, DSC3, TLL2,
GMEB1, PPP1CB, PRDX6, RPL32, NKAIN1, MADCAM1, DZANK1, DUX1, CEBPB, CPN1, OSBP, DLX6, PRRG2, HDGFL3, DNMT3B, COL6A2, HTR3A, RUNDC3A, SLITRK2, MEN1, LOC100127972, FBXO24, PAH, CACNA1G, TBX4,
PBX2, BMP5, FOXL1, ADRA1A, NPFF, HOXA2, OPLAH, CR1, MXD3, ZNF385D, SCNN1G, LARP1, FAM174B, PAPOLG, CHST8, PCDHA10, TMEM214, H3C3, SLC13A4, PTPN9, NCOA3, CYB5B, CPNE7, ADAMTS7, CA5A,
NOL11, CRYGC, ANGPTL3, H2BC14, RNF43, ANKRD13C-DT, GABRB3, ATOH1, LBH, SNTB2, METTL2B, RBM12B, MAGEA11, COL13A1, IK, EPHA5, VPS28, SLC20A2, LOC400084, CNGB3, TIA1, TP53AIP1, PHF24, SPTSSA, PARVB,
TBX1, ZNF3, NDFIP1, GLRA1, H2BC15, PIK3IP1, COX7C, RBM22, SMCHD1, SPRY4, AIMP2, HOXA3, HNRNPAB, KNG1, MBOAT7, H2AC6, CCDC68, CD4, NDC80, TDRD3, RGR, CSNK1A1, HS3ST3A1, TEX13A, DNMT3L,
PPFIA2, ATP5F1D, ARHGAP29, STXBP2, FXYD7, KIAA0408, HMGB2, ELMO2, UCHL3, TMEM41B, NAA50, HTR7P1, NHLH2, ABCB11, CCDC86, HNF4A, ELP3, NUDT13, FBP2, LRRC49, MTRF1, LIM2, SCN7A, CPSF1, SLC30A5,
RGS7, EFCAB14, WTAP, GSTT4, USP25, LOC100506571, TBX19, PF4, PCNT, MYL10, LOC100130741, ZCCHC4, SCAMP4, CDC14A, RCC1, POLR2J, GTPBP1, STAM2, GRM7, E2F8, GFRA2, HNRNPA3, IFNA2, DARS2, CCDC81,
CCL16, RECQL4, SSX5, SAFB2, ZBTB7A, TBL1Y, CNTFR, LMX1B, FNDC8, ABCG4, RDX, ATAT1, TXNDC9, HERC4, RBMS2, KIFC3, ANKRD2, MAGEA10, NOP56, SNU13, DND1, CDC37L1, DRICH1, KIF24, OR3A2,
PRX, CYRIA, UTF1, TMED9, KANSL3, RITA1, WSB2, NMRK2, TMPRSS2, IFNA6, ETV4, DNAAF11, SMARCD3, ESD, ZNF813, PITPNM1, MMP16, NR1I2, ZBTB5, ERCC8, LOC730227, TFDP1, DUS4L, GNPDA1, LSM14A,
CDX2, OBI1, RRN3, CASR, IFI16, TNFRSF10D, LPAL2, NSD2, SRRD, ATF6, GPM6B, CACNA1S, IQCH, NET1, C10orf88, DNA2, INHBB, TTC31, SEMA3F, SLURP1, KLK2, PIWIL2, MERTK, ALPI, UBE2B,
SIRT5, MTHFR, CCDC181, SUZ12, RIMS1, GRTP1, VARS1, TMEM47, CACNG4, NMT1, COG2, CYREN, LY6G6D, DCK, TGFB2, VPS33A, FLT3LG, SLC5A6, RIF1, SPATS2, PRKAR2B, HIF1AN, RPAIN, SREK1, RHO,
MGMT, PACSIN3, HDAC7, OPHN1, ESYT1, MBL1P, PCDHA3, PPP1R17, MYCN, SMAD1, MYCNOS, GDAP1L1, PLAGL2, CADM3, SIX5, HOXB3, SPN, EIF6, NLGN3, DIO1, CENPM, CLUHP3, ABCA4, ERC2, PLOD3

Gene list: PRKAA2 knockdown 96h HT29
